# PTPN6

Organism: Homo sapiens
Source: Harmonizome dataset CM4AI KOLF21J CRISPRi Gene Perturbation Atlas
Set type: gene perturbation
Association: gene-gene perturbation associations by differential expression of gene A following perturbation of gene B
Measurement: gene expression by RNA-seq

protein tyrosine phosphatase, non-receptor type 6. The protein encoded by this gene is a member of the protein tyrosine phosphatase (PTP) family. PTPs are known to be signaling molecules that regulate a variety of cellular processes including cell growth, differentiation, mitotic cycle, and oncogenic transformation. N-terminal part of this PTP contains two tandem Src homolog (SH2) domains, which act as protein phospho-tyrosine binding domains, and mediate the interaction of this PTP with its substrates. This PTP is expressed primarily in hematopoietic cells, and functions as an important regulator of multiple signaling pathways in hematopoietic cells. This PTP has been shown to interact with, and dephosphorylate a wide spectrum of phospho-proteins involved in hematopoietic cell signaling. Multiple alternatively spliced variants of this gene, which encode distinct isoforms, have been reported. [provided by RefSeq, Jul 2008] (NCBI Entrez Gene Database, 5777)

Increased expression (228):
GPR6 TMEM176A NXPH4 PCDHB6 PCDHB7 FOXA2 IL5RA C8orf48 ADTRP SLC25A45 NANOS3 SLC46A2 IZUMO3 HLF FOLR1 PDE6C SPOCK2 SLC6A7 SLC6A2 CDH5 MAP9 GPR52 GSTM5 GJB4 AIFM3
LRRIQ4 GNRH2 LGALS4 MRC1 ASGR2 SPHK1 SP6 ETV2 C2orf78 KLKB1 CRX UMODL1 TRIL GRIA2 MYOM2 SFTPB SPINK6 MBTPS1 UBA7 SLC28A3 SERPINF2 GSTT2 SSU72L6 GBP3 C3AR1
GPX5 ALX4 VN1R1 RIC1 OR2T8 TMPRSS7 SAG GBP6 GIPC3 DEFB108B THSD8 KIF1C-AS1 C20orf204 RHEX H3-7 H3C14 SMIM31 ATP5MGL VSIR MYPN OR52E4 HNF1A MEOX2 TRIM67 PCDHB10
PRB4 PCDHA7 RAB41 OR4N2 OR5H6 ATP13A4 NPIPB9 TMEM18 TPTE ABCB11 GDF9 LRRC71 MS4A13 CACNG2 CLDN22 S100P SLC45A2 PDE1B HNF4A GAD2 PCDHGB1 LAIR1 CPA2 NPBWR1 CAGE1
RSPH10B C2CD4B PCDHGA4 URAD LMOD2 ISLR ADAM7 TBC1D10C GAGE10 GAB4 SHOX2 KCNA6 KLHL6 C11orf91 AQP4 TSLP HSPA1L CYP2A6 CER1 ANKS4B LGALS14 TYR ADCY4 CPN2 GBX2
C10orf105 GJC2 GOLGA8K GOLGA8N LY6G6C NXF2B NOBOX SPATA9 KCNV1 ABCB1 LGALS12 FGR SCNN1B CRHBP GPR61 GPR62 SLC6A20 SIDT1 HS3ST6 FADS6 TMIGD2 PTGDR LPAR5 ATXN7L3B PPP1R3G
NELL1 SLCO1C1 PSMA8 PATE1 LY6G5C RTN4RL1 TRPM1 LAMP3 GCSAML OXER1 EMCN PLA2G4D SMARCE1 KRTAP12-1 DHRS7C SMCO3 EBI3 NEUROD4 CD33 MNX1 NTSR2 OR14A2 NLRP3 NEURL4 HEBP2
SIRT3 BARX1 MUC16 CDK7 WDPCP RIMBP2 DACH1 GLCCI1 SUSD2 PIK3C2G ERVW-1 ZNF600 KHDC1 SLC4A7 MRPL37 ST18 PPP1R16B CREM KHDRBS3 CAV2 POLR2L RPF1 TTC39C EXT1 RPP25L
MMADHC ERO1A SRP72 PDE6D RMC1 YLPM1 ARMCX1 CDC42EP1 BMI1 SENP2 CMYA5 NSMCE4A ASB7 ACAT1 KCNAB2 GNAI3 BEX4 FAM219B SLC61A1 PPFIA2 TTN UBE2H GTPBP6 DNAJC25 ING1
ZNF780A SERINC2 LRRC75A

Decreased expression (123):
DPPA5 PKP4 EGFR KRT7 ARHGAP23 ASCC3 CENPC CLMB FOXI3 ID4 SLC4A9 RWDD3 NOL3 ZNF107 SLC22A4 CCDC71L RAMP1 SCN5A ANPEP ENKD1 GXYLT1 ORC6 TNIK GPX8 DND1
EEF1A2 ADGRD1 H4C1 GARS1 ENTREP3 PLAAT5 AGER CPEB2 UVSSA SLC4A4 PLXNA1 FAM151B PIGB ACBD6 GPC3 CLIC6 NLRX1 SULT1A2 PTMS COMMD3 NKRF TBC1D20 ATG101 SLC25A12 CEP295NL
ZACN LOC122526780 PAX3 CLEC20A TENT5D PLCZ1 GBA1 GOLGA6L10 ZNF524 FAM153A TUBA4B GPR63 TTC29 TTC22 PHOSPHO2 SDS STAB2 ABLIM3 SLC25A34 GPR12 EVI2A MYL3 KLK4 UPK1B MOB3C
COL15A1 SLC22A7 ARFGEF3 GLI3 BICRAL CD151 CASP7 ZC3H12A SCAMP1 NUDT4B CDKL2 MYCBP CHN2 CIMAP3 CORO1A BNIPL DBNDD1 CADPS GRIPAP1 GRHPR SERPINA5 PLN CAPN6 RSU1 HIRA
PEAK1 CCDC33 DOC2B TMEM38B SHC2 RPGRIP1 CDC50A PDCL3 SRRM2 PNPLA6 ZNF26 MED22 MAN1C1 MTFR1L MMP21 NHSL1 SLC38A2 DUS4L KLK10 ERGIC3 TMSB4X TMEM183A ZNF438
